Experiment: linc1262 experiment 52
Species: Mus musculus
Database: LncRNA2Target, expression changes after lncRNA knockdown or overexpression

Genes that go up (2135):
0610042G04Rik, 1500004A13Rik, 1500010C09Rik, 1600014C23Rik, 1600027J07Rik, 1700001F09Rik, 1700003F12Rik, 1700003G18Rik, 1700008P02Rik, 1700010B13Rik, 1700010I14Rik, 1700012A03Rik, 1700012B07Rik, 1700013G24Rik, 1700016B15Rik, 1700018B24Rik, 1700019A02Rik, 1700019M22Rik, 1700020A23Rik, 1700022A21Rik, 1700024J04Rik, 1700034E13Rik, 1700047E10Rik, 1700048O20Rik, 1700049E17Rik1,
1700056E22Rik, 1700061I17Rik, 1700080G18Rik, 1700088E04Rik, 1700092E16Rik, 1700105P06Rik, 1700113H08Rik, 1700120K04Rik, 1700121L16Rik, 1700129C05Rik, 1810009N02Rik, 1810010H24Rik, 1810027L02Rik, 1810062G17Rik, 2010308F09Rik, 2210016H18Rik, 2210409D07Rik, 2300002M23Rik, 2310001K24Rik, 2310007H11Rik, 2310067E19Rik, 2310079G19Rik, 2410024N13Rik, 2410039M03Rik, 2600006K01Rik,
2810428J06Rik, 2810474C18Rik, 2900006A17Rik, 3110021A11Rik, 3110049I03Rik, 3300002I08Rik, 4631423B10Rik, 4833414E09Rik, 4833422M21Rik, 4921515G04Rik, 4921527H02Rik, 4930401C15Rik, 4930402K13Rik, 4930407I10Rik, 4930408K08Rik, 4930433N12Rik, 4930447A16Rik, 4930448F12Rik, 4930452L12Rik, 4930453L07Rik, 4930470F04Rik, 4930474N05Rik, 4930483J18Rik, 4930485G23Rik, 4930503E14Rik,
4930513O06Rik, 4930519F09Rik, 4930519F16Rik, 4930522H14Rik, 4930550C14Rik, 4930562F07Rik, 4930563E22Rik, 4930581F22Rik, 4930583I09Rik, 4930590J08Rik, 4930595L18Rik, 4931402G19Rik, 4933402J07Rik, 4933405L10Rik, 4933406P04Rik, 4933411K16Rik, 4933427E11Rik, 4933428M09Rik, 4933436I01Rik, 4933439C10Rik, 4933440N22Rik, 5330430B06Rik, 5330431K02Rik, 5430439C14Rik, 5430440P10Rik,
5530401A14Rik, 5730453C05Rik, 5730510P18Rik, 5730575I04Rik, 5830405M20Rik, 5830453K13Rik, 5830468F06Rik, 5930427J20Rik, 6030487A22Rik, 6330407A03Rik, 6430548M08Rik, 6530406A20Rik, 6720422M22Rik, 8030450B20Rik, 8030498B09Rik, 8430432A02Rik, 9030405F24Rik, 9130002K18Rik, 9130004C02Rik, 9230116L04Rik, 9330159N22Rik, 9330184L24Rik, 9430018C23Rik, 9430034F23Rik, 9430099H24Rik,
9530002B09Rik, 9530036O11Rik, 9530039L23Rik, 9530059O14Rik, 9630003H22Rik, 9630010G10Rik, 9630030I15Rik, A130022F02Rik, A130042O14Rik, A230065N10Rik, A230070E04Rik, A230072E10Rik, A230107O07Rik, A330106F07Rik, A730008H23Rik, A730054J21Rik, A730056A06Rik, A830018L16Rik, A930010G16Rik, Aanat, Aatk, Abca5, Abca8b, Abca9, Abcb5,
Abcc3, Abcd2, Abcg3, Abcg5, Abhd14b, Abhd15, Abhd18, Abi3bp, Abtb3, Ackr5, Acod1, Acot11, Acot3, Acot6, Acox2, Acp3, Acr, Acsm5, Actbl2, Actl11, Adam10, Adam12, Adam1a, Adam26a, Adam6b,
Adam8, Adamts10, Adamts12, Adamtsl2, Adamtsl3, Adamtsl5, Adcy10, Adcy4, Adcy8, Adcyap1r1, Adgrb1, Adgre1, Adgrg3, Adh1, Adh6-ps1, Adh6a, Adh7, Adhfe1, Adipoq, Adora1, Adra1a, AF366264, Afp, Agap2, Ago3,
Agr2, Agr3, Agtr1a, Ahsa2, Ahsg, Aif1, Aim2, Ak7, Ak8, Akap4, Akp3, Akr1c12, Akr1c19, Akr1c21, Aldh8a1, Allc, Alox12e, Alox8, Alpk2, Alppl2, Als2cl, Alx3, Alx4, Alyreffm1, Alyreffm10,
Ambn, Ambp, Amh, Amigo2, Amigo3, Amy1, Amy2a5, Ang3, Ang4, Angptl7, Angptl8, Ankmy1, Ankrd23, Ankrd33, Ankrd33b, Ankrd44, Ankrd48, Ankrd50, Ankrd52, Ankrd55, Ankrd61, Ano4, Antxrl, Anxa6, Anxa9,
Aoc1, Aoc3, Apba2, Apbb1ip, Apc2, Apcs, Apoa5, Apob, Apoc2, Apol10b, Apol7c, Aqp7, Ar, Arhgap15, Arhgap25, Arhgap33, Arhgef19, Arhgef37, Armc3, Arr3, Arrdc5, Art2b, Artn, As3mt, Asb11,
Asb14, Asb16, Asb5, Ascl1, Asgr1, Asic2, Aspa, Aspn, Asprv1, Ass1, Astl, Astn2, Atad3aos, Atf7, Atoh1, Atoh7, Atosa, Atp11c, Atp2b2, Atp4a, Atp6v0e2, Atp6v1e2, Atp8a2, Atp8b1, Atp8b5,
Atp9a, Atxn1, Atxn7l1, AU022855, Avpi1, Avpr1a, AW552889, Awat2, B130016D09Rik, B3gnt3, B4galnt4, Baalc, Bace2, Baiap2l1, Baiap3, BB085087, Bbof1, BC022960, BC051019, BC061212, Bcl2a1b, Bcl3, Bdkrb2, Bean1, Bfsp1,
Bfsp2, Bhlhe41, Bhmt, Bik, Birc3, Bmi1, Bmp10, Bmp2, Bmp5, Bmp8a, Bnip5, Bpi, Bpifa3, Bpifa5, Bpifb1, Brinp1, Brsk2, Brwd3, Bsn, Bsnd, Btbd16, Btg4, C030040A22Rik, C130073F10Rik, C130074G19Rik,
C1qa, C1qc, C1ql1, C1qtnf3, C1qtnf4, C1qtnf7, C2cd2l, C3ar1, C4bp-ps1, C530005A16Rik, C530036F05Rik, C5ar1, C5ar2, C630043F03Rik, C8b, Ca5a, Cabp5, Cabs1, Cacna1c, Cacna1d, Cacna2d2, Cacna2d3, Cacnb2, Cacnb4, Cacng1,
Cadm3, Cahm, Calhm4, Capn5, Capns1, Capns2, Capstert, Capza3, Card11, Card14, Casp1, Casz1, Cbfa2t3, Cbln3, Ccbe1, Ccdc175, Ccdc184, Ccdc38, Ccdc54, Ccdc70, Ccdc7b, Ccer1, Ccl17, Ccl20, Ccl24,
Ccl3, Ccl4, Ccl6, Ccl9, Ccrl2, Cd14, Cd177, Cd200r3, Cd247, Cd300c2, Cd300lf, Cd36, Cd3g, Cd4, Cd52, Cd53, Cd72, Cd80, Cd8b1, Cd93, Cdh10, Cdh16, Cdh20, Cdh5, Cdh6,
Cdh8, Cdhr4, Cdkl1, Ceacam1, Ceacam12, Ceacam18, Ceacam19, Ceacam2, Ceacam20, Ceacam5, Cebpa, Celsr2, Cep128, Cep295nl, Cep85l, Ces2c, Cfap141, Cfap157, Cfap161, Cfap184, Cfap263, Cfap61, Cfap70, Cfap91, Cfp,
Cga, Cgas, Chadl, Chct1, Chdh, Chgb, Chil6, Chit1, Chrd, Chrm3, Chrm4, Chrm5, Chrna10, Chrna2, Chrna3, Chrng, Chst2, Chst4, Chst5, Ciao3, Cib3, Cimip1, Ckmt2, Clca2, Clcf1,
Clcnkb, Cldn14, Cldn17, Cldn18, Cldn34b2, Clec14a, Clec1b, Clec2i, Clec2l, Clec4a2, Clec4d, Clec7a, Clic3, Clmn, Clps, Clstn2, Clvs2, Cmah, Cmbl, Cmklr2, Cnga2, Cngb1, Cnr2, Cntn6, Coch,
Col10a1, Col11a2, Col13a1, Col15a1, Col19a1, Col4a5, Col9a1, Corin, Coro6, Cox6a2, Cpa6, Cpb2, Cpne5, Cpne6, Cpne7, Cpxm2, Creb5, Crebrf, Creg2, Crispld1, Crispld2, Cryaa, Crybb2, Cryga, Crygc,
Crygd, Csdc2, Csf2rb2, Csmd1, Cst7, Cst9, Csta1, Csta2, Ctnnd2, Ctrc, Ctse, Ctss, Cttnbp2, Cux2, Cxcl1, Cxcr2, Cxcr6, Cybb, Cyp1a1, Cyp27b1, Cyp2a12, Cyp2a4, Cyp2b13, Cyp2b19, Cyp2b23,
Cyp2b9, Cyp2c23, Cyp2c55, Cyp2d34, Cyp2d9, Cyp2f2, Cyp3a13, Cyp46a1, Cyp4a10, Cyp4a12b, Cyp4a14, Cyp4b1, Cyp4f13, Cyp4f18, Cypt3, Cys1, Cysltr1, Cysltr2, Cysrt1, Cytip, D030034A15Rik, D030074K08Rik, D17H6S53E, D230038C21, D2hgdh,
D430006K04, D630045J12Rik, D730050B12Rik, Dach2, Dbh, Dcaf6, Dcc, Dcdc2a, Dcx, Defa-rs12, Defa31, Defb11, Defb13, Defb22, Defb41, Defb5, Defb6, Degs2, Dennd5b, Derl3, Dgkg, Dhdh, Dhh, Dhrs9, Dio2,
Disp3, Dkk2, Dkk4, Dkkl1, Dlg2, Dlx5, Dmkn, Dmrta2, Dnaaf11, Dnaaf6, Dnah10, Dnah17, Dnah7b, Dnah9, Dnai3, Dnajb3, Doc2b, Dok5, Dok7, Dpep1, Dpy19l4, Dram1, Drc11l, Drc7, Drd3,
Drd4, Dsc1, Dsc2, Dsg3, Duox1, Dusp15, Dusp21, Dvl3, Dynlrb2, E130119H09Rik, E330013P04Rik, E330018M18Rik, Ear10, Ebf1, Ebf2, Eda, Edn1, Edn2, Edn3, Ednrb, Eeig1, Egfbp2, Eid3, Eif1ad7, Elf5,
Elfn2, Elk4, Elovl7, Emx1, Enam, Endou, Eno2, Enpep, Enpp4, Epgn, Epha3, Ephb2, Ephb3, Ephx4, Epsti1, Erc2, Ercc6, Erfe, Ern2, Esam, Evpl, Extl1, Eya2, F11, F12,
F13a1, F13b, F5, F7, Fa2h, Fabp1, Fabp9, Faf2, Fam135b, Fam13a, Fam180a, Fam186b, Fam24a, Fam25a, Fam3b, Fam53b, Fancd2os, Fancf, Fap, Farp2, Fat4, Fbp2, Fbxl21, Fbxo16, Fcer1a,
Fcer1g, Fcgr1, Fcgr2b, Fcgr3, Fcgr4, Fcrl1, Fcrl5, Fer1l4, Fes, Fetub, Fezf1, Ffar2, Fgf14, Fgf2, Fgf6, Fgg, Fgl2, Fhit, Fhl3, Ficd, Fkbp6, Flg, Fndc9, Fosb, Foxe3,
Foxf1, Foxf2, Foxi2, Foxl2, Foxo3, Foxp3, Fras1, Frmpd3, Fscn2, Fsip1, Fstl5, Ftmt, Fundc2b, Fut1, Fv1, Fxyd1, Fxyd4, Fxyd7, Fyb1, Fyn, Fzd3, G630030J09Rik, Gab2, Gabpb2, Gabrg3,
Galnt13, Galnt15, Gan, Gata3os, Gbp4, Gbp8, Gc, Gcm1, Gdap1, Gdf7, Gdf9, Gdpd2, Gem, Gfi1, Gfra2, Ggt5, Gimap1, Gimap5, Gimap9, Gja10, Gjb1, Gjb4, Gkn1, Gkn3, Glipr1l1,
Glrb, Glt6d2, Gltd3, Glyat, Glyctk, Gm10825, Gm11346, Gm16223, Gm16485, Gm16499, Gm16707, Gm17014, Gm19522, Gm19665, Gm20747, Gm20758, Gm2381, Gm2824, Gm28856, Gm3474, Gm4013, Gm4151, Gm5111, Gm5134, Gm5577,
Gm5622, Gm6644, Gm6812, Gm8179, Gm9757, Gm9767, Gm9914, Gmip, Gna14, Gnb3, Gng13, Gng8, Gp2, Gp5, Gp9, Gpa33, Gpat2, Gpc6, Gpd1, Gpha2, Gpld1, Gpr132, Gpr137c, Gpr141b, Gpr146,
Gpr155, Gpr171, Gpr173, Gpr180, Gpr183, Gpr20, Gpr65, Gpr83, Gpr88, Gprc6a, Gprin1, Gpx2, Gpx2-ps1, Gramd1c, Grap, Greb1, Grid1, Grik1, Grm2, Gsdma, Gsdma2, Gsg1l, Gsta1, Gt(ROSA)26Sor, Gtf2a1l,
Guca1a, Gucy1a1, Gucy2c, Gusb, Gvin4, Gzmk, Gzmn, H1f6, H2-Aa, H2-M10.5, H2-T3, H2bc21, Hacl2, Hand1, Hand2, Hao1, Hapln4, Havcr1, Havcr2, Hbb-b1, Hbb-bh1, Hbb-y, Hbq1a, Hc, Hcls1,
Hdac11, Hdgfl1, Hectd2, Hectd3, Heyl, Hgfac, Hhatl, Hhip, Hid1, Hivep1, Hlf, Hmga2-ps1, Hmx2, Hnmt, Hopx, Hormad1, Hoxa10, Hoxa11, Hoxa13, Hoxa2, Hoxa5, Hoxa6, Hoxa9, Hoxb1, Hoxb13,
Hoxb3, Hoxb5, Hoxb8, Hoxc10, Hoxc13, Hoxc8, Hoxd1, Hoxd13, Hoxd3, Hoxd4, Hoxd9, Hp, Hpca, Hpgd, Hr, Hrct1, Hrh2, Hrh3, Hrh4, Hs1bp3, Hs3st3b1, Hsd11b1, Hsf5, Hspa1l, Hspb6,
Htr1d, Htra3, Hyal3, Hydin, Icam2, Icos, Idi2, Ido2, Ifi27l2b, Ifi44l, Ifi47, Ifit1bl1, Ifit2, Ifitm1, Ifitm6, Ifnb1, Igf1, Igfals, Igfbp1, Igfbp5, Igfn1, Iglc3, Igsf21, Igsf5, Ikbke,
Il13, Il15ra, Il16, Il17rc, Il17re, Il18, Il19, Il1a, Il1r2, Il1rap, Il20ra, Il25, Il36a, Il36b, Il36rn, Il4, Il9, Ildr2, Inhbb, Inhbe, Inmt, Ino80b, Inpp4b, Insc, Insrr,
Iqcf5, Irf2, Irf5, Isl2, Ism1, Isx, Itga10, Itga3, Itga7, Itgax, Itgb2l, Itgb4, Itih3, Itih4, Itk, Itpr3, Itprid1, Jazf1, Jchain, Jhy, Jph1, Jund, Kbtbd11, Kcna3, Kcnd1,
Kcne5, Kcnh1, Kcnh5, Kcnh8, Kcnj16, Kcnj8, Kcnj9, Kcnk10, Kcnk3, Kcnk4, Kcnk7, Kcnmb2, Kcnmb4os1, Kcnn3, Kcnq1, Kcnq1ot1, Kcnq4, Kcnt1, Kcnt2, Kcnu1, Kcnv1, Kctd16, Kdm5d, Kdr, Kif12,
Kif26a, Kif26b, Kifc3, Kir3dl2, Kirrel3, Kitl, Klb, Klf1, Klf17, Klhl1, Klhl40, Klhl6, Klk10, Klk1b24, Klk1b3, Klk1b8, Klk4, Klra12, Klra16, Klra22, Klrc3, Klre1, Klrk1, Kng1, Kremen1,
Krt14, Krt15, Krt17, Krt23, Krt27, Krt34, Krt5, Krt6b, Krt80, Krt82, Krt85, Krtap1-5, Krtap13-20, Krtap13-22, Krtap14, Krtap15-1, Krtap2-4, Krtap3-3, Krtap4-13, Krtap5-2, Krtap6-7, Krtap8-1, L1cam, L3mbtl4, Lacc1,
Lama2, Lancl1, Lao1, Lat, Lat2, Layn, Lbp, Lbx2, Lce1i, Lce1l, Lcn2, Lcn8, Lcp1, Lcp2, Ldhal6b, Ldhc, Ldhd, Ldlrad4, Leap2, Lepr, Letm2, Lgals3, Lgals4, Lgr5, Lhfpl5,
Lhx2, Lhx5, Lhx9, Lilrb4a, Limk2, Lin7b, Lingo2, Lipc, Lipe, Lipf, Lipk, Lipn, Lix1, Lmx1b, LOC100048770, LOC435333, Loxl4, Lpar3, Lpxn, Lrmda, Lrp6, Lrrc18, Lrrc25, Lrrc4, Lrrc51,
Lrrc72, Lrrc8e, Lrriq4, Lrrn1, Lrtm2, Lta, Ltb4r1, Ltf, Ly6d, Ly6g5c, Ly6h, Ly86, Lyl1, Lypd2, Lypd3, Lyst, Lyzl4, Mab21l4, Macc1, Macf1, Mael, Magea13, Mageb1, Magee1, Magix,
Majin, Mamdc2, Maml2, Map3k8, Mapkapk3, Marc2, Marchf1, Marco, Marveld1, Masp2, Mat1a, Matcap2, Mbd3l1, Mc4r, Mc5r, Mcf2, Mcf2l, Mcoln2, Mcpt2, Mctp1, Mcub, Mdh1b, Mef2c, Meox2, Mep1b,
Met, Metrn, Mfap5, Mgam, Mhrt, Mia, Mical2, Mindy4, Mir100hg, Mir124-2hg, Mir124a-1hg, Mir9-3hg, Mir99ahg, Mlana, Mmp12, Mmp13, Mmp21, Mmrn2, Mnx1, Morn5, Mpeg1, Mpzl3, Mr1, Mrc1, Mrgpra3,
Mrgpra4, Mrln, Mrpl57, Mrtfb, Ms4a1, Ms4a3, Ms4a4b, Ms4a7, Ms4a8a, Msantd1, Msantd5f1, Msh5, Msl3l2, Msln, Mslnl, Msr1, Mss51, Mtag2, Mtarc1, Mttp, Muc1, Muc5ac, Muc5b, Mug2, Mybph,
Mycs, Myh1, Myh11, Myl1, Myo15a, Myo15b, Myo16, Myo5c, Myo9a, Myocd, Myot, Myoz1, Myrf, Mzb1, N4bp2l1, Naip1, Naip2, Nanos3, Napsa, Nbeal2, Ncf1, Ncf2, Ncf4, Ncmap, Ndufb11b,
Ndufb4, Nek5, Neto1, Neurl3, Neurog3, Nfam1, Nfatc2, Nfatc4, Nfkbia, Ngef, Ngfr, Nherf4, Nhlh1, Nhlrc1, Nipal2, Nipal4, Nkg7, Nkpd1, Nkx1-2, Nkx2-5, Nlrp14, Nlrp4c, Nlrp4e, Nlrp5, Nlrx1,
Nmu, Nod2, Nos1, Nos3, Npb, Npdc1, Npm2, Npsr1, Npy2r, Nr1d1, Nr1i3, Nrip2, Nrk, Nrp2, Nsd1, Nsg2, Nt5c1b, Ntrk1, Nts, Ntsr2, Nudt12, Nup50l, Nxnl2, Oas1e, Oas2,
Oas3, Oaz3, Omd, Onecut1, Onecut2, Oosp1, Oplah, Opn1mw, Oprk1, Or10aa1, Or10ag58, Or10ak16, Or10c1, Or10d5, Or10g7, Or10j27, Or10j3, Or10j7, Or10q12, Or10s1, Or10z1, Or11g2, Or11l3, Or12d13, Or12d14-ps1,
Or13a20, Or13a26, Or13c7, Or13c7c, Or13c7d, Or13p3, Or13p5, Or14c41, Or1b1, Or1e17, Or1e21, Or1e31, Or1e33, Or1f12, Or1j12, Or1j14, Or1j17, Or1j18, Or1j21, Or1m1, Or1n1, Or1n2, Or1r1, Or2a5, Or2aa1,
Or2ad1, Or2ag15, Or2ag20, Or2ah1, Or2at1, Or2av9, Or2b28, Or2b4, Or2d4, Or2n1c, Or2r2, Or2t48, Or2y1g, Or3a1, Or3a1b, Or4a15, Or4a2, Or4a68, Or4c103, Or4c107, Or4c11, Or4c116, Or4c122, Or4c123, Or4c12b,
Or4c3, Or4c35, Or4c3d, Or4c58, Or4d10c, Or4d6, Or4f14b, Or4f57, Or4f6, Or4k52, Or4n4, Or4p18, Or4p23, Or4s2b, Or4x13, Or51a43, Or51ah3, Or51e1, Or51f23b, Or51h1, Or52ab4, Or52ad1, Or52e8b, Or52h2, Or52k2,
Or52r1c, Or52u1, Or52w1, Or52z12, Or56b1, Or5ac19, Or5ac20, Or5ac25, Or5af1, Or5b102, Or5b104, Or5b117, Or5b98, Or5d36, Or5g26, Or5h22, Or5m10b, Or5p1, Or5p63, Or5p68, Or5t16, Or5t7, Or5v1b, Or6b3, Or6c202,
Or6c211, Or6c213, Or6c217, Or6c74, Or6c88, Or6e1, Or6k6, Or6p1, Or6z1, Or6z7, Or7a39, Or7c70, Or7d9, Or7g16, Or7g18, Or7g21, Or7g34, Or8b12i, Or8b1d, Or8b4, Or8b48, Or8b50, Or8b53, Or8d23, Or8g24,
Or8g2b, Or8g54, Or8i2, Or8j3, Or8k22, Or8k25, Or8k27, Or8k38, Or8s8, Or9g4b, Or9m1, Or9m1b, Or9r3, Or9s15, Or9s27, Orai2, Orm3, Osbpl10, Oscar, Osr2, Otc, Otof, Ott, Ovch2, Ovgp1,
P2rx3, P2ry12, Pabpc6, Padi2, Padi4, Palmd, Paqr3, Paqr8, Pax1, Pax2, Pax3, Pax7, Pcdh10, Pcdh8, Pcdha4, Pcdhb14, Pcdhb15, Pcdhb20, Pcdhb5, Pcdhb6, Pcdhga4, Pcdhga7, Pcp4, Pdc, Pdcd1,
Pde10a, Pde11a, Pde3b, Pde6b, Pdxdc1, Pdzk1ip1, Peli3, Per3, Perm1, Pex5l, Pf4, Pfkfb2, Pfpl, Pgap1, Pgap3, Pgcka1, Pglyrp1, Pglyrp2, Phex, Phlpp1, Phxr1, Phyhipl, Pias3, Pif1, Pigb,
Pik3cg, Pilrb1, Pinlyp, Pirb, Piwil2, Pkp1, Pkp3, Pla2g12b, Pla2g2e, Plaat5, Plac1, Plbd1, Plce1, Plek, Plekha6, Plekhb1, Plekhs1, Plg, Pllp, Plppr4, Plscr2, Pmm1, Pnma8a, Polq, Pot1b,
Pou2af1, Pou2f2, Pou2f3, Pou3f2, Pou6f2, Ppargc1a, Ppfia2, Ppic, Ppl, Ppnr, Ppp1r18os, Ppp1r3a, Ppp1r3d, Ppp1r9b, Ppp2r2b, Ppp2r3a, Pramel1, Pramel39-ps, Prb1b, Prdm11, Prdm16, Prg4, Prima1, Prkca, Prkch,
Prkcq, Prkg1, Prl, Prl7c1, Prl7d1, Prl8a8, Prm2, Prodh2, Prop1, Prph, Prph2, Prr27, Prr30, Prss21, Prss29, Prss30, Prss34, Prss37, Prss39, Prss42, Prx, Psg19, Psg23, Psg27, Pspn,
Ptchd3, Ptgds, Ptger1, Ptger2, Ptger4, Ptgir, Pth, Pthlh, Ptk2b, Ptpdc1, Ptpn22, Ptpn3, Ptpn4, Ptpn7, Ptprb, Ptprh, Ptprm, Ptpro, Ptprq, Ptprt, Ptprz1, Ptrh1, Pxt1, Pygo1, Pyroxd2,
Pyurf, Qng1, Rab37, Rab39b, Rab40b, Rab43, Rab5b, Rabac1, Ramp1, Rapsn, Rara, Rarb, Rarres2, Rasgrp1, Rasgrp4, Rax, Rbfox1, Rbl1, Rbm12b1, Rbm41, Rbm43, Rbmxl2, Rcvrn, Reg3g, Rel,
Rem2, Retn, Retnla, Rfng, Rftn2, Rfx3, Rfx4, Rgmb, Rgs1, Rgs18, Rgs5, Rhoh, Rhov, Riiad1, Rims4, Rin3, Ripor2, Ripply3, Rnf17, Rnf227, Rnf32, Rnf38, Rnls, Robo3, Ropn1l,
Ror1, Ror2, Rorc, Rp1, Rpe65, Rpl39l, Rps6ka4, Rsph14, Rspo3, Rspo4, Rtl5, Rtl6, Rtl8c, Rtn4rl2, Rundc3a, S100a14, S100a5, S100a8, S100b, S100g, Saa2, Saa3, Sag, Samd9l, Sash3,
Sbpl, Scara5, Scarb2, Scart1, Scd3, Scel, Scfd2, Scg2, Scg3, Scgb1a1, Scgb2b20, Scgb3a2, Scml2, Scml4, Scn2b, Scnn1a, Scnn1b, Scrt1, Scube1, Sdcbp2, Sdk1, Sdr39u1, Sdr42e1, Sec14l3, Selenov,
Selplg, Sema3a, Sema4a, Sema4g, Semp2l2b, Septin14, Serhl, Serpina10, Serpina12, Serpina1f, Serpina3b, Serpina3c, Serpina3k, Serpina3m, Serpina4-ps1, Serpina6, Serpina7, Serpina9, Serpinb1c, Serpinb3c, Serpinb6b, Serpinb9e, Serpinc1, Sfn, Sgcd,
Sgcg, Sgms2, Sh2d1a, Sh2d2a, Sh3bgr, Sh3rf2, Sh3rf3, Sh3tc2, Shank3, Shbg, Shc2, Shc3, Shc4, Shtn1, Sigirr, Siglec1, Siglece, Siglecg, Six3, Sla, Sla2, Slamf9, Slc12a3, Slc14a1, Slc15a2,
Slc16a12, Slc16a8, Slc17a1, Slc17a6, Slc22a17, Slc22a21, Slc22a4, Slc22a6, Slc22a7, Slc23a1, Slc23a3, Slc24a3, Slc24a4, Slc25a18, Slc25a29, Slc25a34, Slc25a45, Slc26a7, Slc28a2, Slc29a3, Slc2a10, Slc2a12, Slc2a6, Slc36a4, Slc37a2,
Slc41a2, Slc45a1, Slc45a3, Slc46a2, Slc4a1, Slc52a3, Slc5a3, Slc68a2, Slc6a12, Slc6a13, Slc6a17, Slc8a1, Slc9a2, Slc9a7, Slco1a4, Slco1c1, Slfn2, Slfn5, Slit1, Slitrk1, Slitrk2, Sln, Smagp, Smim18, Smim45,
Smoc2, Smtnl1, Sncb, Sncg, Snora69, Snph, Sntb1, Sobp, Socs7, Sofu1, Sohlh2, Sorcs2, Sostdc1, Sox10, Sox19, Sox5, Sp110, Sp140l2, Spaca7, Sparcl1, Spata1, Spata17, Spata18, Spata2l, Spata31g1,
Spatc1l, Specc1l, Speer4f1, Spindoc, Spink12, Spinkl, Spint1, Spint4, Spire2, Spmap1, Spmap2, Spmip10, Spmip4, Spns2, Spo11, Sprr1a, Sprr1b, Spsb2, Srbd1, Srpx2, Ssh3, Ssmem1, Sstr1, Ssty1, Ssxb1,
St3gal6, St8sia4, St8sia6, Stab1, Stac3, Stag3, Stap1, Stfa1, Stfa2, Stfa3, Stk32a, Stoml3, Ston1, Stra6l, Stra8, Strc, Stx1a, Stxbp5, Sult1c2, Sult3a1, Sult5a1, Sun5, Sva, Svs6, Syce1,
Sycp1, Sycp1-ps1, Sycp2, Syn2, Syn3, Syne3, Syngr2, Synpr, Syt1, Syt12, Syt16, Syt8, Sytl2, Sytl4, Tac2, Tacr3, Tacstd2, Taf4b, Tatdn3, Tbc1d24, Tbc1d4, Tbck, Tbx10, Tbx18, Tbx20,
Tc2n, Tcam1, Tchhl1, Tcl1b2, Tcp11x2, Tcrb-J, Tcstv1a, Tcstv2c, Tcstv3, Tdo2, Tdpoz9, Tdrd1, Tead4, Tek, Tekt5, Tenm2, Tep1, Terb1, Terb2, Tesc, Tescl, Tespa1, Tex26, Tex35, Tex36,
Tfap2b, Tfeb, Tff1, Tfpi2, Tgfbr3, Tgm2, Tgm5, Tha1, Themis, Thrsp, Ticam2, Tifa, Tigd5, Tle2, Tlr5, Tlr8, Tm4sf4, Tm7sf3, Tmco4, Tmed11, Tmem132d, Tmem141, Tmem190, Tmem217, Tmem255a,
Tmem260, Tmem63c, Tmem74, Tmem79, Tmem86b, Tmigd1, Tmod1, Tmod4, Tmprss11d, Tmprss15, Tmprss2, Tmprss4, Tmprss5, Tmprss6, Tmsb15a, Tnfaip6, Tnfaip8l2, Tnfrsf13b, Tnfrsf18, Tnfrsf8, Tnfsf12, Tnfsf9, Tnfsfm13, Tnmd, Tnni1,
Tnnt2, Tnnt3, Tnxb, Tox, Tpbpa, Traf3ip3, Trdn, Trem2, Treml1, Trgv2, Tril, Trim10, Trim29, Trim62, Trim65, Trpc1, Trpc3, Trpm6, Trpm8, Trpv4, Tsc22d2, Tsga8, Tsku, Tslp, Tspan1,
Tspyl2, Tspyl5, Tssk5, Ttbk1, Ttc36, Ttc39d, Ttll11, Ttll13, Ttll3, Ttll7, Tubg2, Tulp1, Txndc2, Tyrobp, Uba1y, Ube2q2l, Ugt2b34, Ugt2b37, Ugt3a2, Ulbp1, Unc79, Upb1, Upk1a, Upk1b, Upk2,
Upp1, Urah, Usp17la, Usp17lc, Usp26, Uty, Vamp8, Vgll1, Vipr2, Vmn1r172, Vmn1r201, Vmn1r21, Vmn1r211, Vmn1r218, Vmn1r235, Vmn1r237, Vmn1r41, Vmn1r53, Vmn1r56, Vmn1r58, Vmn1r67, Vmn1r73, Vmn1r78, Vmn1r85, Vmn2r26,
Vmn2r89, Vnn1, Vrk2, Vsig2, Vsir, Vstm5, Vwa7, Vwc2l, Vwce, Vwf, Wap, Wdcp, Wdr87, Wdr95, Wfdc1, Wfdc5, Wfikkn1, Wnk4, Wnt6, Wscd2, Wwox, Xlr3c, Yipf7, Yod1, Zap70,
Zbed3, Zbtb41, Zc3h3, Zcchc13, Zdhhc14, Zfp128, Zfp169, Zfp260, Zfp316, Zfp352, Zfp354c, Zfp36l2, Zfp386, Zfp451, Zfp458, Zfp467, Zfp54, Zfp59, Zfp597, Zfp612, Zfp696, Zfp788, Zfp810, Zfp972, Zfpm2,
Zfr2, Zfy1, Zfyve28, Zic5, Zkscan8, Zp1, Zp3r, Zscan29, Zscan30, Zscan4c

Genes that go down (352):
1110065P20Rik, 2610008E11Rik, 2810001G20Rik, 2810021J22Rik, A730063M14Rik, Abhd2, Aif1l, Aifm1, Aimp1, Aldh1a1, Ap1ar, Ap3s2, Aph1b, Aplnr, Aplp2, Arcn1, Arfgef2, Armc8, Ascc3, B4galt7, Bag4, Bbs4, C1d, C1qbp, C1ra,
Cacul1, Calm3, Cask, Cav2, Cbx3, Ccdc134, Ccdc137, Ccdc50, Ccdc66, Ccl7, Ccn5, Ccnh, Ccnj, Ccsap, Cdc73, Cdk6, Cdr2, Cfap299, Chd1, Chd6, Chka, Chp1, Chuk, Cinp, Cks1b,
Clca3a1, Clip1, Cnksr3, Coa5, Cpsf6, Crim1, Cstf3, Cuedc1, Cxadr, Cxcl12, Cyhr1, Cyp1b1, Cyp20a1, D130020L05Rik, D930048N14Rik, Dbf4, Dcaf5, Dclre1b, Dctpp1, Dcun1d1, Ddx3x, Dennd11, Dffb, Dnaaf2, Dnajb4,
Dnajb6, Dnajc12, Dnajc28, Dnajc8, Dpp8, Dpy19l1, Dtd1, Dtwd1, Dtwd2, Dtymk, E2f3, Eef1b2, Eef1d, Efnb3, Eif1a, Eif1ad, Eif2s3x, Eif4h, Emb, Emc1, Erh, Eri1, Exoc5, Exosc7, Faap24,
Fam168b, Fam222b, Far1, Fbln5, Fbxl3, Fbxo30, Fbxo33, Fbxo45, Fgf5, Fgfr2, Filip1l, Fktn, Flvcr1, Foxa2, Frmd5, Fth1, Gdap2, Gfm1, Gja4, Gm15645, Gmps, Gnl3, Golga7, Golt1b, Gon7,
Gpc3, Gphr, Gskip, Gtf2h2, Hhex, Hnrnpa1, Hnrnpll, Hspd1, Impdh1, Ints15, Ipo5, Ipo9, Iqgap2, Itga11, Itga8, Jpt1, Kbtbd8, Kdm8, Kif1c, Kifc5b, Klhl20, Klhl5, Lama4, Las1l, Lbh,
Lnx2, Lpar2, Lpcat1, Ltap1, Luc7l3, Lurap1l, Lysmd2, Malt1, Maoa, Map7d2, Max, Meaf6, Med22, Med6, Mettl16, Mettl21a, Mims1, Mios, Mmadhc, Mogat2, Morf4l1, Morf4l2, Mospd1, Mrpl11, Mrpl42,
Msantd4, Mtf1, Mtfp1, Mtrr, Nap1l1, Ndnf, Nin, Nop56, Notch2, Nrgn, Nup153, Nutf2, Odc1, Opa3, Osgin2, Otud4, Pabpc4, Pafah1b2, Pappa, Parg, Pcdh18, Pcnx1, Pde4dip, Pde7a, Pdgfrb,
Pdzd8, Pdzrn3, Pgrmc1, Pgrmc2, Phf21b, Phf6, Pi4k2b, Pibf1, Pigh, Pkn2, Pla2g1b, Pla2g4a, Platr10, Pls3, Plxna3, Pold3, Polr1c, Polr3f, Polr3k, Pop1, Pop4, Ppp3cb, Ppp6c, Prickle1, Prkd1,
Prkrip1, Proser1, Prss23, Ptbp2, Pten, Pus10, Rab1a, Rad51, Rassf8, Raver2, Rbbp7, Rbm15, Rbm26, Rbmx, Reep5, Relt, Rgl2, Rhno1, Rhoq, Rimkla, Rmnd5a, Rnf146, Rnf44, Rps12, Rsbn1l,
Rspo2, Ruvbl2, Rwdd2b, Sall2, Samd4, Sanbr, Sass6, Scyl2, Sdcbp, Sec63, Serpina3g, Serpine1, Set, Setbp1, Sfxn1, Siral2, Slain2, Slc16a10, Slc25a24, Slc29a2, Slc30a7, Slc6a15, Slc7a6, Smc6, Smim13,
Smoc1, Sms, Snf8, Snhg3, Snhg8, Snx5, Soat1, Spopl, Spring1, Srek1, St8sia3, Styx, Sub1, Suco, Sumo2, Suv39h2, Taf13, Taf1d, Taf8, Tamm41, Tapt1, Tbc1d19, Tbpl1, Tceal8, Tcf7l1,
Tdrkh, Tent4a, Thap11, Thumpd1, Timm23, Timm29, Timp3, Tmc7, Tmeff2, Tmem243, Tmem33, Tox3, Tpp1, Trim21, Trim41, Trio, Trmt9b, Trp53rka, Trpm7, Tsen15, Tspan7, Tsr1, Ttc8, Ttll4, Tut1,
Txnl4b, Ube2i, Ube2k, Ubl3, Ubxn2b, Uck2, Ugp2, Usp14, Usp31, Utp6, Vash2, Vav2, Vps26a, Vps26b, Vrk1, Wasl, Xpo4, Xrcc2, Yy1, Zbtb39, Zfand3, Zfp46, Zfp706, Zfp846, Zmat5,
Zswim4, Zswim6

Targets reported both ways (1):
- Snhg14 (small nucleolar RNA host gene 14)
